Organism: Homo sapiens
Source: Harmonizome dataset CM4AI KOLF21J CRISPRi Gene Perturbation Atlas
Set type: gene perturbation
Association: gene-gene perturbation associations by differential expression of gene A following perturbation of gene B
Measurement: gene expression by RNA-seq

Increased expression (1000):
ZNF837, PCSK9, PCSK2, SP140L, TBKBP1, BCL6, ASXL3, HFE, ZNF653, C4orf36, RIBC1, SIPA1, CDH20, CD247, LYPD3, LYPD1, FAT2, PENK, PLAC9, PDGFC, WDR91, KLC3, DOCK8, ACSBG2, ITGB4,
APOBEC2, C2orf42, RELN, RNF123, PCBP4, HELQ, VWA1, THNSL2, PLEKHN1, CCDC181, KCTD21, CBX6, CAMTA2, OTUB2, TAC4, IL20RB, TLL2, TIGD2, OXSM, CYP1A1, DCLK2, CNKSR1, CRYBB1, PALM, LYG1,
UBAP1L, IKBKG, SLC13A4, ZNF703, SMAD9, CH25H, PSD, HHAT, PLSCR2, KCNK7, PWWP2B, SPTBN4, TMEM74B, NGF, BMX, NCR3LG1, SKAP1, DCAF12L2, HTR2B, P2RX7, ME3, TMEM53, IER5L, NTSR1, FAM47E,
C5AR1, POU3F4, FAM53A, EPDR1, F13A1, MMP2, CBFA2T3, HHIPL1, FGF11, GLT6D1, SULT1C2, CCDC74A, LAT2, TK2, C17orf100, ZNF311, TEX38, ZNF319, SAP25, GRIK3, PADI3, CPTP, DNAH5, TXK, TCF15,
LPO, GALNT9, WDR27, APOA1, MAFB, IDNK, METTL18, BTBD17, SAXO2, FAM161B, DGKG, ZNF764, TENM1, XPA, CPLX1, CLCN2, GALR1, LGALS3, SLC39A13, CYP26A1, CRYGS, COQ7, LRRC66, SIRAL2, GNG11,
NUDT17, KIF25, CCDC38, MCOLN1, EHBP1L1, BCHE, TNS4, CD164L2, FSCN3, DRP2, BAAT, ADAMTSL2, SLCO4C1, TNFAIP2, FBLN7, FBXO4, MID2, PLXNB1, FAM86B2, ASB16, COL8A1, SLC16A3, SYCP3, TEF, CACNG5,
AADACL3, SHC2, OR2AG2, ANKEF1, ZBTB45, ZBTB49, C11orf52, ZNF461, ATXN7L2, PITPNM3, NDST3, ZNF667, EHD1, C1orf116, JRKL, ISM1, TRIM17, CX3CL1, SLC16A11, SPINK2, CYP2A13, SEZ6, FAM24B, SEMA6D, CTRL,
ZFYVE1, SLC26A3, SLC26A5, SACK1E, WIPI1, CFAP74, CD4, RIT2, MEI4, TAS2R4, PKNOX2, LBHD1, ELAVL3, IL12RB2, TOLLIP, MLLT6, MTNR1A, TINF2, PCDHB12, TMIE, SPDYE18, AKR1D1, SCN4A, CD44, FPGT,
NSDHL, CUL9, ICOSLG, LRRC8C, TMEM235, GGACT, FAM174A, TLR3, IL27RA, ZNF773, PIK3AP1, HSPB6, ZNF25, MC1R, TMEM38B, OSCP1, SPARCL1, PIWIL4, EXOC3L2, APOLD1, CASP10, DLC1, GLI4, ALKBH6, MPPED1,
DENND3, PTRHD1, MOCOS, BEST4, FBXO24, GPSM3, MYB, SMTNL2, C11orf71, SHROOM1, BDKRB2, VASN, TPRG1L, SLC1A4, GTF2IRD2, POM121L2, DUSP7, TMEM106A, HTRA1, MGAT4A, TNNC1, TRPC5, YPEL4, SAPCD1, STAT2,
PDE4C, STYXL2, CIAO3, CBARP, FAAP24, LRRC51, DNAI4, METTL27, PHETA2, ATP5MGL, LRMDA, UBE2L5, H2AC11, DYNLT2, H3C6, MARCHF4, C1orf202, CIMAP3, C17orf114, APP-DT, TMEM278, ZNF660, MTRF1L, GFM2, TM7SF2,
QSOX1, GTF2E1, KLKB1, THOC3, EEF1E1, FUOM, NEK7, WRAP53, GPR27, IFNAR1, METRNL, TMCO4, ST3GAL1, LTO1, TAFAZZIN, USP39, TXNIP, FAM171B, C11orf24, STX17, FAM204A, MRPL36, NETO1, PLEKHF2, TRHR,
CFP, KRTAP2-2, MSMB, GCNT7, FCER1G, PSMB9, SLC18A1, ZNF835, SLC17A2, SYT5, DRC1, SMPD3, FBXO15, KRTAP1-1, CXorf58, CLEC18B, ETV3L, CNR2, OPALIN, SHANK3, FAM151B, OR2T33, GJB6, CDC42EP4, OTP,
IL26, KCNA1, PLA2G2D, REG1A, KLHDC1, ADGRL4, FOXF1, INSL5, INSL3, PDX1, INMT, PHGR1, TPD52L3, KRTAP10-2, LGALS16, LGALS14, NXF2B, PDHA2, TCAP, RFPL4A, RGS4, CD28, CD27, PSG1, CTAGE8,
CXorf49B, HIGD2B, DAW1, TYMP, CTSS, INCA1, OR14J1, PRSS33, TPTE2, XIRP1, DEFA3, DMRT1, DMRT3, SMIM17, EPHA5, CRYBA4, MC3R, CFAP61, ABCB1, HERC3, PRR35, ZC3H11D, AQP12A, KLK3, PRDM9,
CHI3L1, LOC102723971, SEC14L3, VWA7, OR2F1, CCL13, CCL16, CCL19, SERPINA6, TAT, ALOXE3, CCDC179, P2RY10, PCDHGA6, DRD5, DRD3, ENTPD8, ZNF735, TRIM50, MAB21L3, HSD17B8, PSKH2, CLEC4G, CLEC4E, TCP11X2,
PRAF2, MEFV, CPA2, CPA4, SH2D4B, TCIRG1, C11orf16, SERINC4, F2RL2, HOXD8, SLC6A14, WFDC1, INHA, BPIFB1, CAMK2A, RNASE13, JSRP1, EMX2, LCN1, RTBDN, DNAJC12, EVX1, OR7E24, ZNF784, HSPA1L,
CLRN3, ARR3, KNCN, AQP5, AQP2, FHL3, MAMDC4, SYNE3, TNR, TNF, SV2B, GPR12, EFCAB6, EFCAB3, CST9, CST1, OR5AU1, C20orf173, NLRC5, NLRC3, KCNA6, SLC14A1, OR10J1, TCEA3, OR6P1,
CNTF, HAMP, IGFBP1, SOWAHA, BRDT, KRTAP19-6, KRTAP19-4, KRTAP19-5, KCNK3, TMEM132E, CCL23, OR51V1, LRRC46, FNDC8, KRT3, KRT5, PRF1, C22orf15, DUSP28, CCDC54, SLC25A52, MPC1L, KRTAP21-3, BLID, ZP2,
HTR2A, CLPS, FEZF2, GABRQ, NBPF4, PLA2G4B, COL11A2, CIDEC, RORC, ZNF474, FCN1, OR14K1, ZNF674, OR1B1, DMTN, DMBT1, ACSM4, RAB3IL1, ABHD1, TBC1D26, ALOX5AP, C9orf57, LPAR5, TECRL, POU3F3,
EPO, SCN3A, STOX1, USP17L2, USP17L7, MYBPH, MST1, OR2AP1, MSTN, SLC30A10, DCSTAMP, WBP2NL, MMP3, KRTAP10-8, RNF223, KCNJ13, LRRC74B, CHAT, NAT16, CD82, CD84, CD8A, PTCRA, SNTN, KCNH6,
KCNH3, OR2H1, OR51Q1, CIB4, LRRC38, CCDC166, ATP6V0D2, FCAR, C4BPA, C4BPB, PTPN7, AGBL4, OR2AE1, TMPRSS13, LYZL1, SDHA, IFNG, TTC36, TGM4, SLX1A, HEPN1, OR10G6, DNAJB9, PPP1R36, GUCA2B,
ADAM28, KRTAP8-1, SSX2, SSX1, NXF2, TAS2R46, IFITM10, ANGPTL2, KCNK13, GPRC5D, AHSG, KRT40, IL31, PLA2G1B, DNAH6, GPR17, CLNK, OR51I1, OR51I2, KRTAP9-8, OR52I2, GPR171, FLNC, RAB7B, GALNT8,
NLRP6, ASCL2, DKK2, DEFB125, DEFB123, MAGEC2, MS4A10, PASD1, OTX1, CLEC2L, OR6B3, CD38, CD34, ACADL, EYA4, KRTAP13-4, FXYD3, RBP4, OR51A4, HIGD1C, SPDEF, OR4C46, METTL21C, PROM2, RNASE7,
KRTAP5-5, KRTAP5-9, NR4A2, ANKRD45, TP53INP2, KIAA1755, CYP4A22, FAM9B, FAM9C, SPAG6, OSMR, SLC22A9, RXRG, RXRB, ABCA4, RTP3, NMUR1, ZNF263, RPH3A, PRR29, NCR2, MYL7, PODNL1, CSNK2A3, ETV2,
KLLN, TP53TG5, ATG4A, CPLX3, PRAMEF5, GALR2, SLC39A12, ATOH8, SLC37A2, MMP27, OR2G3, OR2G6, NCCRP1, OR52J3, MISP, SPINK13, NPIPA7, LEMD1, ADAT3, TCP11, KIF2B, TRIM42, PRSS36, ACVRL1, ZNF324B,
PPIAL4D, OR51L1, KIAA2012, OR52B4, SLC28A3, SPP2, ACTL7A, LCN12, SHISA7, OR2AJ1, MROH2B, OR1L8, NLRP10, ZNF550, OR13C3, OR13C8, GUCY2F, GCKR, UBE2U, CRY2, OR12D3, OR2W3, OR2W1, SLC39A2, SP7,
OR51D1, COA7, HCRTR2, ZNF184, TGFBI, SPINT3, GIMAP1, MYOM2, MYOM1, SIRT4, CRCT1, CIITA, LBP, NEU2, ADH1A, FNDC7, EFNA3, ASB17, SULT1A2, OLIG2, NOL3, OLIG1, FAM156B, APOA2, PAX7,
KCNJ9, OR2J2, OR2J3, HBA1, OR4K2, GJB4, IFT172, WT1, GPIHBP1, SLC25A47, OR10A4, OR10A6, CLEC19A, ZBTB42, CRISP3, ERN2, CASP7, CASP5, CASP1, UPB1, PKD1L3, KRT25, KRTAP21-1, ABHD16B, OSGIN1,
OR2B3, OR2B6, OR2S2, TMEM151A, DGAT2L6, RAB1B, INSM2, EPPIN, CELA3B, EHD2, UGT1A5, UGT1A3, CD160, C5orf63, ADIPOQ, MUC6, ADRB2, FGL2, CTHRC1, MAGEA1, HCRTR1, TMEM176A, IL22RA1, CD1A, SPATA31A5,
MC4R, HEATR9, GNLY, ALOX15, A4GALT, SLC26A7, MAGEB18, SACK1C, ZSCAN5B, CHRND, ADAMTS4, RP1L1, CDH5, FGD2, VTN, UCN, FGF20, CEMP1, NECAB3, NECAB2, OR6C70, PDE6A, PDE6H, DEFB103A, CT47B1,
KLRC4, CRTC2, MAS1L, ABCC2, ENPP7, ENPP2, FA2H, SLC6A19, UPK3B, SLFN11, RNF17, HMGCLL1, FAM90A26, TMEM212, GJA3, GJA8, CFHR4, CFHR5, FER1L6, CETN1, SYCP2, HBA2, FAM3D, RAET1L, FPR2,
TAS2R39, SPDYE6, PTPRR, NKX3-2, NKX3-1, ZNF597, PRKAG3, REG3G, LIPC, LIPG, OR5H1, RAB44, FOXD4, RNASE4, PCDHA7, PCDHA8, OAS1, GGT5, MAP1LC3C, PCDHB13, TUBA3E, CCDC13, COX6B2, MAGEB6, PANX2,
TNFRSF14, TNFRSF1B, CLEC3B, CLEC3A, CCR6, WNT11, PRPS1L1, GAPDHS, MAG, MAF, OR2J1, CD48, PSAPL1, CBLN2, KRTAP22-1, LDHAL6B, NR1I3, OR4F5, TMEM236, TMEM233, MSX1, TMCO2, OR1N2, OR11A1, OR2A12,
DEPDC7, CFC1B, IAPP, OR6K2, PGC, SLC45A2, SLAMF7, SLAMF1, DEFB104A, SLC9A3, TBX5, FAS, C1QTNF9, IFNL2, INSRR, SPDYA, CCR1, CCR3, CCR4, CDKN2A, BARX2, PLB1, CLEC17A, SAA1, NBPF6,
KRTAP15-1, ADIG, PGA5, IL1R2, FAM131C, TAS1R1, SHC4, OR52M1, GPR83, GPR87, GDF2, ASIC5, BEST1, CFAP52, MOV10L1, ZNF683, OR2L13, RNF186, MROH5, CSAG1, PARVG, AMOT, HTR3D, BAALC, ATP4A,
SAMD9L, VSIG8, VSIG1, REP15, GAPT, KRTAP7-1, OR52E2, OR5M3, CYLC2, MASP2, ADRB1, TRIM34, NEURL3, KLB, COMMD3, CYP2C9, MUSTN1, TBC1D3H, TAF9B, TRIM49D1, MLN, C16orf90, ARHGEF35, SPRR2F, OR9G1,
TMIGD1, DNAAF1, AMY1A, BMP15, TCERG1L, HOXC10, SPI1, BNC1, ADGRG6, VN1R4, VN1R5, POTEB2, MYH8, PANK4, GPX6, OPRM1, ST6GALNAC2, UNC93A, GBP3, GBP1, STAT4, SPATS1, H1-1, DERPC, SEPTIN5,
TMEM275, NSG2, CCN5, FHIP2B, GPRASP3, PTGR3, CABCOCO1, BRME1, PLAAT5, SPACA6, SPACDR, DIPK1C, FREY1, CATSPERZ, H2BC17, PRAMEF33, TERB2, PPDPFL, H2BW2, CLEC20A, CCDC188, GSG1L2, LY6L, LHFPL7, NUDT4B,
SMIM35, H4C11, SHLD3, OOSP4B, IFT70B, NOTCH2NLB, DRC3, NR4A1AS, TSNAX-DT, LRRC8C-DT, ZNF606-AS1, DPEP2NB, STRIT1, SPDYE8, TEX51, OPN1MW3, SLC67A1, SSU72L2, CCNYL1B, OR5BS1, CIROZ, CATSPERH, COXFA4L3, KRABD1, LOC122455340

Decreased expression (601):
NSUN5, PLSCR3, ARFGAP3, GIT2, IRX2, TBC1D24, ALKBH8, ELOVL4, RASGRP2, GSPT2, ITGB8, ATP23, TXNDC12, FAHD2A, HCN3, GNG2, CDKN2AIP, ZBTB10, KRT7, MPI, SEMA5B, ST8SIA3, CXorf38, TMEM39B, FGFRL1,
LGALS1, TRIM66, NPTX2, SDC1, FOXD3, ELN, ZNF420, SHISA4, JAK2, CNN1, NEK10, C1orf115, DMD, HLA-DPB1, CYP27C1, ESPN, PPP1R1A, ZNF185, CORO1A, ZNF623, NOC4L, DNAJC6, PIGV, ZHX1, SNAPC2,
GPR108, ZHX3, COL28A1, PFKL, CCDC39, CCDC157, CYTL1, MPPE1, RINL, KCNQ4, POMT2, EGLN1, SLC6A9, GABPB2, RLIM, DCK, TRIM32, SNX11, CEP170B, MPC1, CLDN19, PRELID3A, H2AC25, FOXO4, POGLUT3,
ATPSCKMT, ZC3HAV1L, CNEP1R1, LAT, SLC35F6, GORAB, NEFL, C16orf46, ESRP2, GPN2, STRA6, TBL3, B4GAT1, ERVH48-1, FAABTP, TSPYL4, CCND3, RNF25, GK, ZNF143, ARL16, SPATA6, TM2D2, ZNF581, MOGS,
KRT19, NDUFA5, SLC25A33, NDUFV3, ARL5B, HAPSTR1, ERLEC1, B3GALNT2, HUNK, PUM2, NDOR1, OGFOD3, BLVRB, SLC2A13, KCTD9, ZNF407, PTCD1, OTX2, FBXL12, PRDX5, LMNA, ZNF766, ZNF320, EGLN3, TMEM218,
TRIM26, BCKDK, SORBS3, CCDC97, TTC21B, RPS17, ARFGAP1, DZANK1, ZNF142, ELF1, BAZ1B, ACADSB, DOCK7, DNAL1, NRP2, SKA1, APH1A, BEND7, TSTD2, TRIM5, MTNAP1, C3orf38, SERPING1, DDX31, ERCC4,
BBC3, NUAK2, MERTK, TUT1, ADAMTS2, SNRPA1, PIP4K2B, SYNE4, FIP1L1, PKMYT1, HELB, ELMO2, LIN7C, PATL1, DISC1, CNP, MOV10, ADAM9, AKAP19, ATP9A, SEC16A, CCDC93, SUV39H2, NR5A2, RGS12,
NSMCE1, C1orf35, LRFN5, FCHO2, GLYATL2, MAEA, GIGYF1, NHSL1, CA8, UBE2Q1, JAM3, CDK2AP2, MRPS15, PISD, PTPRG, ERI1, SRSF1, RSPRY1, MRPL54, ENSA, RUNX1T1, PRPS1, SMAD2, ADAM10, SKIL,
LRRC49, WASHC2A, GAR1, HCFC1, SDC2, CDK9, MIS12, B3GAT3, TMEM167A, MALT1, DACH2, TNFRSF10B, LRP4, EGLN2, SNX30, CAPZA1, PICALM, ADGRB3, ANKRD28, MYO6, PTPN9, TNKS, GLB1L3, BEX4, ETV1,
UBTF, HACL1, RCOR3, CRYBG3, RHBDL3, KIF3B, FBXL7, SLC35F2, PCSK7, SLC39A8, EXOC7, TSPAN13, PCLO, AKAP17A, STXBP5, GOLGA3, STON2, LETMD1, HS2ST1, FMR1, METTL13, PDHX, CENPN, TRAPPC11, FAM91A1,
PRKCA, PSMC3, NLE1, KDM5C, CYP2R1, RANGRF, RCC1L, WBP1, SLC2A11, MSRA, CORO7, MYO1F, ARRDC3, PPM1N, STEEP1, FECH, CELSR2, GPATCH11, RHOC, KIAA1586, PEX26, PTP4A3, PRDM15, FAM111A, MFAP3,
ACYP1, LYSMD4, CNNM3, ZRANB3, PARD3, GFPT2, UBE2L3, BBS9, PLEKHO1, CIRSR, MTERF1, CARF, YBEY, POMGNT2, IL17RA, NCOA6, SATB2, NIPAL1, TMEM263, GMIP, FAM114A2, PIGB, AFG2B, PTPN23, CD40,
MAP2K7, VCPIP1, C19orf81, MTMR10, AIP, TCF7, PELP1, CALU, GRK3, ST6GALNAC3, HAT1, TRIP12, SH3PXD2B, DAAM1, ANKUB1, CDC37, PRCP, EXOSC6, TNK2, KPNA5, BUB3, TEAD4, PDCD5, FBLIM1, RAD51AP1,
FKTN, TVP23B, PPARA, ZER1, TM2D3, BBS4, SLC4A7, GPI, FMNL3, RYR2, CFTR, CACNA1D, ZNF136, PGBD1, CYB561, KCNK12, PLBD2, SMAP2, AEBP1, LIAT1, VPS11, LRP1B, RNF182, SLC25A46, ABCB10,
RAB42, NNT, RDH13, ARHGAP29, RAB39B, ENTPD6, SACK1F, ZNF875, KLHDC9, KIF27, B4GALT7, PRXL2C, RTL10, ERO1B, B4GALT3, SMYD5, RNF6, UBA6, CDC42BPA, APAF1, CLK2, CSNK2A1, MDH2, LSG1, COLGALT1,
DMWD, PELO, TSPAN7, ZDHHC15, NAGK, RFXANK, CKAP2L, NCAPH2, TMEM209, SH2D4A, TRPV4, METTL1, ZNF892, NAB1, SEMA4C, CMTM3, AKT1S1, TRIM36, ASS1, ST3GAL2, ARHGEF12, ZNF654, TDP2, SLC2A1, TBC1D20,
DGCR2, NCALD, ZNF260, PITPNC1, PIAS3, CAMK4, PHF10, NFIB, TFDP2, ZNF280C, S100A10, TMEM132B, UMAD1, CSTPP1, FDX1, TAF6, TYW1B, NMU, SENP7, ARHGAP23, XNDC1N, SRGAP2, NFXL1, PPT1, GLIS3,
ENTPD7, MRAP2, DYRK3, KLHL4, DHRS1, ZNF169, THSD7A, GPX7, CERS1, GPR135, CDC42EP2, ANK1, POLN, SLC35A3, ABLIM2, MALL, PML, DNAAF11, ZNF808, ZNF800, MMP25, TFIP11, PCSK1N, SYCE1L, ANKRD35,
MMGT1, JMJD8, VAMP3, CCDC32, SFRP1, AMMECR1, ZCCHC7, FBXL17, TSC22D1, SSRP1, SLC22A15, AK1, IKZF2, CENPS, CEP72, RIC8A, RNF217, EFNB3, LURAP1, MSL3, CCKBR, PKDCC, PDGFB, KLHDC7A, DDHD2,
PEX5, PAIP2B, ZSCAN30, FNTB, TMEM214, ZKSCAN5, SCN1A, MED26, AGA, SYCP2L, ALG1, SACK1B, TTC9, RBM8A, CASTOR2, XKR4, KSR2, CACNA1B, PRPF3, SLC20A2, ASPM, ARL2, ZNF721, RPS11, KLRG2,
TXLNG, ADAM23, FRS2, TAF4B, REXO4, NRXN1, ZBED4, PDS5B, NPM3, MACF1, CREB1, NEDD4L, PRR12, FLNB, ELMO1, APP, FRA10AC1, QDPR, TGFBRAP1, CWC25, RASSF4, RGS6, SNX6, SEC61G, PLEKHA8,
NDUFA9, DLG5, YWHAE, AGO2, DRG1, XRCC4, ZDHHC5, SFRP2, SMIM26, VIRMA, CAMLG, HSPA14, WDR76, TACC1, ZNF232, SLC7A6OS, CARD8, TMEM243, C5orf22, ZBTB4, LYPLAL1, DEPTOR, PRR36, PLCH1, PDZRN3,
MESD, PDLIM5, SLC35F3, FILIP1L, POU2F1, DGKZ, USP1, EP300, KIF15, MYLIP, CHST14, TMEM200A, FADS3, BORCS8, IFT56, SLC50A1, ZNF337, IGHMBP2, TRMT13, ZNF239, KDELR2, PRXL2A, KYAT3, CD99, COL18A1,
ATXN7L1, CSK, MMP17, LMTK3, PPP1R12C, SGPP1, SPICE1, FABP3, ZNF598, SBDS, SSBP4, CDK11A, PTER, SAC3D1, ELP2, LIPA, KDM4C, SMC1A, MRPL22, AXIN1, RALY, PSMD1, SUGCT, PA2G4, DDT,
AOPEP

Gene list: NOP2
NOP2 nucleolar protein.  (NCBI Entrez Gene Database, 4839)
